# CPC006 A673 6H-cay10618-10.0

Organism: Homo sapiens
Source: Enrichr library LINCS L1000 Chem Pert
Set type: genes differentially expressed after treatment with a drug or compound
Resource: https://clue.io/

Up-regulated or higher (90):
AAK1, ABCC6, ADCY2, ADH5, AFF1, AGPAT5, AK2, ALMS1, ANKRD12, APMAP, ARHGAP28, ARPC2, ARSD, ASAP2, ASMT, ASRGL1, ATP2B2, ATP6V0A1, AURKA, BAHD1, BATF, BCLAF1, C1QA, C1QB, C5,
CA12, CA14, CACNG4, CBLL1, CCHCR1, CCL25, CD3G, CD4, CDC14B, CDKN1A, CDKN2A, CGA, CHRNA2, CLEC4A, CLPX, COA1, COPZ2, DHRS12, DHX9, DNTTIP2, DSG2, DUSP5, DYNC1LI2, EDA, EIF4B,
ENPP1, EP400, EPM2A, EPS8L1, FAXDC2, FBXL12, GABRP, GHR, GNRHR, GTF2E2, GYS1, HEMK1, HLA-DRA, HNF4A, HOMER2, HTR5A, IFT122, IGHM, IL6ST, ITCH, ITGA8, KCND2, LAX1, LHCGR, MPC2,
NAXD, NOTCH1, NPHS1, NPHS2, NUSAP1, P2RY14, PDGFRA, PTPRA, RAB11B, RBCK1, RETREG2, STUM, STX1A, TESK1, TMEM230

Down-regulated or lower (59):
DCAF7, EDEM2, ZNF83, UBR5, APPBP2, BRD3OS, TOX4, ZNF862, ADCK2, LOC100499177, NR0B1, PPWD1, EIF5A, BMAL1, CTTN, ST7, IFNA14, ZNF821, FOXD3, LOX, LMX1B, TOMM70, CREBZF, ERN1, NR0B2,
LEPR, HRH3, ZNF10, LINC00588, DAP, AKTIP, CLEC7A, CCR1, ARHGAP22, IL13RA1, GABBR2, MTCL1, ADAR, DPYSL3, ICAM1, RASGRP2, MARS1, DMXL2, FER, CAPG, GABBR1, ADAM22, CYP2C18, NUBP2, MBD2,
PRUNE1, ENDOU, KIF18B, C3orf18, ACAA1, CCND3, PCLAF, MBD3, CNTNAP2
